# TMEM101

Organism: Homo sapiens
Source: Harmonizome dataset CM4AI KOLF21J CRISPRi Gene Perturbation Atlas
Set type: gene perturbation
Association: gene-gene perturbation associations by differential expression of gene A following perturbation of gene B
Measurement: gene expression by RNA-seq

transmembrane protein 101.  (NCBI Entrez Gene Database, 84336)

Increased expression (203):
TLE6, JOSD2, SLC6A3, PROKR1, ZNF491, PI15, SLC46A2, SPAM1, NANOS2, TXNDC8, ISG20L2, SIX1, KHDRBS3, PRB3, PCDHA6, PCDHA2, ISM2, NCAN, KBTBD13, SYCP2, OVGP1, TSSK6, LYRM2, LYST, SERPINE1,
TUBB1, ADAD2, RGL4, PTGER3, ZNF556, OR2AJ1, TMEM217, RAB24, TTPA, TTLL9, EFNA3, MSC, DEGS2, ECEL1, NOD2, SGPP2, OSR2, NME5, NPSR1, FAM90A1, HSD3B7, CBLC, F2, SPMIP7, GPX2,
FKBP6, BNC1, SPIB, FMO1, FOXN4, SLC2A4, IGSF22, ASB5, TSPAN8, HAO2, STYXL2, CSP2, SPMIP3, H4C14, ACP4, CFAP299, H4C9, DEFB131B, ODAD4, CALHM5, CCN6, KCND1, VPS33B, INAFM1, HLA-DRA,
TMEM236, FCGR2A, SCN10A, DAO, NDUFA10, IRF6, LTBP2, PCDHB10, TPTE, MC1R, NDP, MROH5, FAM133A, MMD2, GPR85, HAL, STARD6, CDSN, GJD3, MYOT, TNFSF13B, CX3CR1, FES, ACOX2, FNDC8,
GAB2, TTLL10, PKHD1L1, SLC52A1, CPA3, C2CD4C, PCDHGA5, CPZ, HSF5, MAPK11, TICAM1, SLC51B, IRF2BP1, STARD5, PEX11A, PAQR3, AOC3, ACKR3, ALOX5AP, P2RY11, SCARF1, MOG, GPHA2, FAIM2, ABI3,
FBXO15, DRC1, LIF, ZPBP, BTG2, CSDC2, IDI2, TP63, EPGN, FAM135B, FSHR, MESP2, FGG, USP35, RWDD2A, ZC3H12A, MORN5, SIDT1, SPX, ERAP2, CMSS1, CHD5, CCDC89, MPL, PCDHGA12,
AVP, FAM161B, ARID5A, GAD2, CFAP54, MYL3, RTP1, PFKFB1, ABCA2, SPHK1, HIC1, PRDM1, CHRNA10, RHOJ, ALDH1A2, SLC28A1, CLDN34, KCNK13, AHSP, CLNK, XCR1, WNT8B, LANCL3, LRRC61, ANKRD30B,
ICAM1, ICAM2, AOC1, IL17D, FLNB, HNRNPDL, COQ5, APTX, MLF2, FOXO6, EVI2B, CA10, CDC26, ZBTB10, SRF, POLR3A, TDP1, ZC3H4, NTAN1, ABCB10, YJEFN3, SORBS2, C1orf52, PRPF8, TSR1,
USP43, GPI, TIMCC

Decreased expression (110):
- GIN1 (gypsy retrotransposon integrase 1)
- RPL39L (ribosomal protein L39 like)
- RNF6 (ring finger protein 6)
- DDX60 (DExD/H-box helicase 60)
- HSD17B11 (hydroxysteroid 17-beta dehydrogenase 11)
- MON1A (MON1 vesicular trafficking associated A)
- BSN (bassoon presynaptic cytomatrix protein)
- ZNF628 (zinc finger protein 628)
- ARSD (arylsulfatase D)
- CDK13 (cyclin dependent kinase 13)
- CHD9 (chromodomain helicase DNA binding protein 9)
- CAB39L (calcium binding protein 39 like)
- NPL (N-acetylneuraminate pyruvate lyase)
- MYO1H (myosin IH)
- TRAF6 (TNF receptor associated factor 6)
- VIPR1 (vasoactive intestinal peptide receptor 1)
- MCMDC2 (minichromosome maintenance domain containing 2)
- PEX11B (peroxisomal biogenesis factor 11 beta)
- MGAT5B (alpha-1,6-mannosylglycoprotein 6-beta-N-acetylglucosaminyltransferase B)
- NPHS1 (NPHS1 adhesion molecule, nephrin)
- ZNF45 (zinc finger protein 45)
- H3C8 (H3 clustered histone 8)
- SPRYD3 (SPRY domain containing 3)
- HMGB3 (high mobility group box 3)
- TYMS (thymidylate synthetase)
- ZFYVE1 (zinc finger FYVE-type containing 1)
- ZYG11A (zyg-11 family member A, cell cycle regulator)
- ANKEF1 (ankyrin repeat and EF-hand domain containing 1)
- SPCS1 (signal peptidase complex subunit 1)
- RAB3D (RAB3D, member RAS oncogene family)
- PRKAB2 (protein kinase AMP-activated non-catalytic subunit beta 2)
- P2RY12 (purinergic receptor P2Y12)
- SEC14L6 (SEC14 like lipid binding 6)
- SMUG1 (single-strand-selective monofunctional uracil-DNA glycosylase 1)
- NR2C2AP (nuclear receptor 2C2 associated protein)
- RILP (Rab interacting lysosomal protein)
- PPP1R37 (protein phosphatase 1 regulatory subunit 37)
- KIAA1328 (KIAA1328)
- NOL4 (nucleolar protein 4)
- SRFBP1 (serum response factor binding protein 1)
- LYSMD4 (LysM domain containing 4)
- CFAP46 (cilia and flagella associated protein 46)
- DLGAP1 (DLG associated protein 1)
- WTAP (WT1 associated protein)
- P2RX5 (purinergic receptor P2X 5)
- PER2 (period circadian regulator 2)
- RABEP1 (rabaptin, RAB GTPase binding effector protein 1)
- ARL3 (ARF like GTPase 3)
- BIK (BCL2 interacting killer)
- NPIPB6 (nuclear pore complex interacting protein family member B6)
- SUB1 (SUB1 regulator of transcription)
- BCO2 (beta-carotene oxygenase 2)
- ACSL6 (acyl-CoA synthetase long chain family member 6)
- ADGRE5 (adhesion G protein-coupled receptor E5)
- APOBEC3G (apolipoprotein B mRNA editing enzyme catalytic subunit 3G)
- CYTIP (cytohesin 1 interacting protein)
- MYH3 (myosin heavy chain 3)
- RIPK4 (receptor interacting serine/threonine kinase 4)
- SBK2 (SH3 domain binding kinase family member 2)
- IFT70A (intraflagellar transport 70A)
- PEX12 (peroxisomal biogenesis factor 12)
- FPGT (fucose-1-phosphate guanylyltransferase)
- NR1I2 (nuclear receptor subfamily 1 group I member 2)
- IRF9 (interferon regulatory factor 9)
- SLC12A1 (solute carrier family 12 member 1)
- IFIT5 (interferon induced protein with tetratricopeptide repeats 5)
- IL15RA (interleukin 15 receptor subunit alpha)
- BCKDHB (branched chain keto acid dehydrogenase E1 subunit beta)
- SLC22A17 (solute carrier family 22 member 17)
- MISP3 (MISP family member 3)
- MFSD6L (major facilitator superfamily domain containing 6 like)
- ITGB1BP2 (integrin subunit beta 1 binding protein 2)
- VENTX (VENT homeobox)
- SERPINA5 (serpin family A member 5)
- SLC24A5 (solute carrier family 24 member 5)
- GNG4 (G protein subunit gamma 4)
- ALPK1 (alpha kinase 1)
- CALCRL (calcitonin receptor like receptor)
- CLIC2 (CLIC family member 2)
- UPK1B (uroplakin 1B)
- HCLS1 (hematopoietic cell-specific Lyn substrate 1)
- JAKMIP1 (janus kinase and microtubule interacting protein 1)
- DENND6B (DENN domain containing 6B)
- IGF1 (insulin like growth factor 1)
- METTL13 (methyltransferase 13, eEF1A N-terminus and K55)
- PTGES3L (prostaglandin E synthase 3 like)
- NINJ2 (ninjurin 2)
- FSD2 (fibronectin type III and SPRY domain containing 2)
- ADRA2B (adrenoceptor alpha 2B)
- ERVV-2 (endogenous retrovirus group V member 2, envelope)
- TNNI3K (TNNI3 interacting kinase)
- USP50 (ubiquitin specific peptidase 50)
- FSCN3 (fascin actin-bundling protein 3)
- LIN7B (lin-7 cell polarity scaffold B)
- NPIPA2 (nuclear pore complex interacting protein family member A2)
- PEX11G (peroxisomal biogenesis factor 11 gamma)
- HSPA2 (heat shock protein family A (Hsp70) member 2)
- DPYSL5 (dihydropyrimidinase like 5)
- ATP8A1 (ATPase phospholipid transporting 8A1)
- SDHD (succinate dehydrogenase complex subunit D)
- OXSM (3-oxoacyl-ACP synthase, mitochondrial)
- CRTC2 (CREB regulated transcription coactivator 2)
- PLPPR4 (phospholipid phosphatase related 4)
- SERF1B (small EDRK-rich factor 1B)
- PCDHB16 (protocadherin beta 16)
- IL6R (interleukin 6 receptor)
- MAPK1IP1L (mitogen-activated protein kinase 1 interacting protein 1 like)
- NANOGP8 (Nanog homeobox retrogene P8)
- TRIM68 (tripartite motif containing 68)
- DAB1 (DAB adaptor protein 1)
